# CPC019 MCF7 24H-BRD-K91145395-10.0

Organism: Homo sapiens
Source: Enrichr library LINCS L1000 Chem Pert
Set type: genes differentially expressed after treatment with a drug or compound
Resource: https://clue.io/

Up-regulated or higher (176):
EFNB2 BRS3 CRIM1 ASIC2 ADAM17 DUSP22 NALF1 PNMA2 CCL5 ALDH3A1 BMP3 RPAP1 GINS2 PMM2 AKR1B1 CREBL2 CNPY2 BLCAP ANXA11 ARHGEF7 METTL4 HNRNPH2 GABRB3 COMT ASMTL
NRF1 VAV3 CDX1 DBH NREP CA6 AK2 NUP62 CEBPD EHMT1 DHRS7 BNC2 STK38 FAM153A CPNE6 DLEC1 SLC37A4 CLU RAC2 COL4A3 BLVRB LOX TMEM59L SYNGR3 CDK12
CACNG5 COMMD8 ARHGAP19 BUB1 CTNNA1 GNAI3 F11R UBQLN2 CEP68 BHLHE40 CDK5RAP3 FDFT1 ARHGEF3 ATRAID GATA1 FAM50A CROCCP3 SLC5A6 EBLN2 ATP2C1 ARL8B DYNLT1 CTBP2 CEP85 DRAM1
CCR9 APOE EDEM3 DLGAP1 APPBP2 ADM PKP3 CLN8 CAPRIN1 CHMP1B ARPC2 AMACR DLGAP4 CCDC106 BAHCC1 CDH10 ANXA2P1 NOSIP CDC14B MRPL11 CHP2 CTNNAL1 BLVRA C10orf95 APEH
TRIM2 AURKA CELF2 CDC42EP4 PPIL2 ITGA6 CGREF1 HCN2 BAZ2A SH3BP5 KIF2C LETM1 RASL10A NOC2L AKR1A1 CALM1 ALDH3A2 DICER1 H2BC8 IQGAP1 PEA15 CEP72 ESRRA TDRD3 TATDN2
ITGA5 AKIRIN2-AS1 B3GALT2 ATP1A1 KCNK7 NUP42 AQP7 ATXN2L KCNJ12 FOXN3 DKK3 VPS26C BEST2 ECHDC1 FOSL1 BMP7 NPRL2 STIMATE HDAC6 FAIM STMN1 INF2 CNTNAP2 HSPA13 HEBP1
EIF1B ABCF3 CA4 CCND1 ARHGAP25 FAM149B1 ARMC1 GBX2 ESR1 ALG12 CACNG4 TCERG1 ABCC5 FGF5 MAU2 AGRN ESD FOXC2 ATP2B1 CCL19 CLDN7 BRCA1 CDC40 HCG4B BORCS6
ZNF821

Down-regulated or lower (116):
C2CD2 ADD3 MNAT1 GPLD1 APPBP2 TNFRSF11B DAXX CYP2E1 EHD2 ASB8 CLCN7 IGHM CLCA1 GAR1 CDK16 CD84 ADAM22 TAOK2 ALG8 ARHGDIB SACK1E BRD3OS GK DCP1A BTN3A1
CD47 OGDH AK2 IGLV6-57 ARMC8 MARS1 IFT81 COL4A6 PPIA WIPI1 FRZB HGF ALDOC COX7A2 STAT5B GINS3 ARL6IP4 FLJ11292 NOTCH1 DEGS1 CD24 ARHGEF40 NALF2 LSR APAF1
CXCL2 PIP4K2B CDH18 ATP2B1 KLK8 GPATCH3 ANKRD27 KAT8 ARHGAP35 GZMK COA1 SNCA TRAPPC6A TBC1D31 TCFL5 MYL9 PIK3R3 ARHGEF10 KIFBP SHB DIMT1 ACOT13 DUSP3 CDKL3 GPR161
COL5A1 CCDC33 ZC2HC1C LHX1 RAP1GDS1 QKI ELMO1 LSM14A GNB5 CELA2B ATP2A3 CD7 ASB1 PXMP2 CACNB2 OXCT1 TFDP1 PAK4 GABBR1 HNRNPC CBLL1 CCDC40 TIMM17B GFI1B ITSN2
CLEC5A DDX27 GABBR2 SMARCC1 ERG28 COX7B ANKRD13C-DT ALDH3B1 ANKRD12 NRP1 LRRC41 POP4 ITGA7 TGFBR2 CHIC2 DNAJB2
